# CPC017 A549 24H-ag 556-10.0

Organism: Homo sapiens
Source: Enrichr library LINCS L1000 Chem Pert
Set type: genes differentially expressed after treatment with a drug or compound
Resource: https://clue.io/

Up-regulated or higher (46):
NHLRC2, PAH, CYP2E1, BAG3, PTK2B, IFT122, DHX9, DPF2, ATP5MG, ACSF2, QKI, IFNA2, C5, RPA2, ATXN10, CDC14B, ZSCAN18, ANGPT2, TGM1, AOX1, SLC35F2, NPRL3, PPP1R14B, MAPKBP1, GDI2,
MAPRE3, FRS3, ARPP19, EPN2, NRG1, NUP42, ZNF512B, PPP2R5C, C1orf56, LANCL1, FGA, BCL6, RAB11FIP2, ABI2, LARP1, ITGA2, KCNK5, TGFB2, CALM1, SOS2, CRBN

Down-regulated or lower (19):
ADRA1A, EBAG9, ARID4A, GFI1B, AURKA, CCNF, ACSBG1, DAXX, ASB8, GNAI3, ENOPH1, XBP1, ZNF586, UBE3C, CORO1A, CYP4A11, IGF2BP2, ATP9B, DNASE1L1
